# ERGIC2

Organism: Homo sapiens
Source: Harmonizome dataset CM4AI KOLF21J CRISPRi Gene Perturbation Atlas
Set type: gene perturbation
Association: gene-gene perturbation associations by differential expression of gene A following perturbation of gene B
Measurement: gene expression by RNA-seq

ERGIC and golgi 2. ERGIC2, or PTX1, is a ubiquitously expressed nuclear protein that is downregulated in prostate carcinoma (Kwok et al., 2001 [PubMed 11445006]).[supplied by OMIM, Aug 2008] (NCBI Entrez Gene Database, 51290)

Increased expression (246):
CES3, MITF, CCNB3, DUSP10, NME8, PAX3, PAX5, LYVE1, CIITA, SFXN3, GPR22, FLI1, OR2A42, SLC46A3, ROBO4, MYT1L, SIX3, UPK3B, ABCC2, LURAP1L, PDE6A, NECAB2, CEMP1, SLC5A8, PROKR1,
CHRNG, SPINT3, TRIM72, CPB1, PRSS35, MEIKIN, DPPA3, LGR6, NPIPA8, B3GNT8, ACOT12, CORO6, AVP, MRC1, SMIM5, MGARP, PTGER1, TRIM74, SLC39A5, SLC9C2, SUSD2, ADGB, AVPR2, CYP4F12, ZNF792,
BAAT, GUCY2D, PTGER3, GALR3, CIMIP2C, DERPC, MYORG, ODAD1, RARS1, HAO2, YPEL4, LTB4R2, MYH2, CXCL13, PLN, PLCZ1, GRAMD2A, SMIM41, BMAL2, SMIM47, TNS1-AS1, TMT1B, CCDC194, UBE2L5, DEFB131B,
SPACDR, JAML, TBXT, GPRASP3, SPRING1, APOBEC3G, TMPRSS6, IAPP, DMBX1, NR1I3, MEOX2, CATSPERT, FCGR2A, KCNG2, VIT, PTPRQ, MTNR1A, SLC35D3, SH3TC1, ADGRB1, C6orf118, CMKLR1, LAMA4, HSH2D, PCDHGC3,
WNT9B, PABPC1L2B, SPAG4, NR0B1, ORC4, S100G, CCR9, KLF13, HSPB2, FNDC5, DND1, FANCM, CTF1, TMEM132E, SEMG1, KCNK2, CH25H, SDS, A3GALT2, PDCL2, FAIM2, C1orf105, MOBP, AURKC, COX6A2,
SEL1L2, APOB, C22orf15, RPA4, LYZ, POF1B, PKDREJ, C11orf16, NIPAL4, KCNV1, LRRC46, MDGA1, RUMY3, IL1A, PCDHA13, CEL, LSMEM2, EFCAB9, PDCD1LG2, AQP4, AQP6, CLRN1, S100Z, AMH, PRM1,
ADAM7, RAB40AL, KCNA2, ASGR2, NLRP3, VWC2L, SERPINB2, RAB7B, TNMD, DNAH8, TTC22, ANXA1, ADAM29, SPINT4, RUMY1, CFI, ATP1A4, SIDT1, CLCN2, SPAG6, GOLGA8J, SYT5, IL23R, TWIST2, TTC32,
TMPRSS15, AMER3, SP100, ARHGAP40, GPRC6A, ITLN2, ACSM1, C3orf49, CD177, TCF21, PCDH20, ZNF534, PTPN7, BCAS1, ADAM18, SLITRK1, WNT4, FSTL3, EHMT1, CPSF3, KDM2A, HECTD2, CCDC25, CCDC175, TM9SF3,
MAD1L1, PTEN, TRPA1, ABCC11, H4C13, IFT70B, RIMS2, RXFP1, HECTD3, KIF3B, TMEM243, WASF2, FNBP1L, MRPL9, LPAR2, NFATC2IP, RRAGD, GFOD1, BCL2L1, ARMC12, ZNF721, AMPH, FAM110B, EEF1AKMT4, NCALD,
RBM4B, WARS2, PHLDA3, EPC2, TOB2, UST, TTC1, HSDL2, CCT7, HACE1, CD72, CBFA2T2, RNF2, SLC7A1, MBOAT1, TSC1, CEP85L, ACP2, LUZP1, PTDSS2, SYT1

Decreased expression (96):
- ASB18 (ankyrin repeat and SOCS box containing 18)
- OR52A1 (olfactory receptor family 52 subfamily A member 1)
- A4GALT (alpha 1,4-galactosyltransferase (P1PK blood group))
- FBXL2 (F-box and leucine rich repeat protein 2)
- AGBL2 (AGBL carboxypeptidase 2)
- CELSR3 (cadherin EGF LAG seven-pass G-type receptor 3)
- SMOC1 (SPARC related modular calcium binding 1)
- ZNF470 (zinc finger protein 470)
- NYAP1 (neuronal tyrosine phosphorylated phosphoinositide-3-kinase adaptor 1)
- CCDC159 (coiled-coil domain containing 159)
- MUC1 (mucin 1, cell surface associated)
- ATG9B (autophagy related 9B)
- NOXO1 (NADPH oxidase organizer 1)
- ALPK2 (alpha kinase 2)
- PROB1 (proline rich basic protein 1)
- RGPD6 (RANBP2 like and GRIP domain containing 6)
- GLIS1 (GLIS family zinc finger 1)
- VSTM2L (V-set and transmembrane domain containing 2 like)
- HYAL3 (hyaluronidase 3)
- FOXJ1 (forkhead box J1)
- ITIH6 (inter-alpha-trypsin inhibitor heavy chain family member 6)
- DPEP1 (dipeptidase 1)
- BCL6B (BCL6B transcription repressor)
- LYG2 (lysozyme g2)
- MSRA (methionine sulfoxide reductase A)
- EPHA10 (EPH receptor A10)
- BARX1 (BARX homeobox 1)
- RCAN2 (regulator of calcineurin 2)
- SCNN1D (sodium channel epithelial 1 subunit delta)
- COX5B (cytochrome c oxidase subunit 5B)
- KY (kyphoscoliosis peptidase)
- H4C2 (H4 clustered histone 2)
- UNC5A (unc-5 netrin receptor A)
- LRRC26 (leucine rich repeat containing 26)
- BMI1 (BMI1 proto-oncogene, polycomb ring finger)
- KLK8 (kallikrein related peptidase 8)
- NUTM1 (NUT midline carcinoma family member 1)
- PF4 (platelet factor 4)
- MIEF2 (mitochondrial elongation factor 2)
- ERGIC2 (ERGIC and golgi 2)
- ATP13A1 (ATPase 13A1)
- MROH8 (maestro heat like repeat family member 8)
- EMILIN3 (elastin microfibril interfacer 3)
- ILF2 (interleukin enhancer binding factor 2)
- TFR2 (transferrin receptor 2)
- KLHL26 (kelch like family member 26)
- ZKSCAN2 (zinc finger with KRAB and SCAN domains 2)
- SULT1A1 (sulfotransferase family 1A member 1)
- YBX3 (Y-box binding protein 3)
- SRGAP2C (SLIT-ROBO Rho GTPase activating protein 2C)
- RER1 (retention in endoplasmic reticulum sorting receptor 1)
- COX16 (cytochrome c oxidase assembly factor COX16)
- LRATD2 (LRAT domain containing 2)
- DCLRE1A (DNA cross-link repair 1A)
- LTBP4 (latent transforming growth factor beta binding protein 4)
- ZNF724 (zinc finger protein 724)
- VENTX (VENT homeobox)
- CRLF1 (cytokine receptor like factor 1)
- MROH1 (maestro heat like repeat family member 1)
- FIRRM (FIGNL1 interacting regulator of recombination and mitosis)
- CEP63 (centrosomal protein 63)
- SGSH (N-sulfoglucosamine sulfohydrolase)
- STARD3 (StAR related lipid transfer domain containing 3)
- RWDD2B (RWD domain containing 2B)
- SF3A1 (splicing factor 3a subunit 1)
- IL10RB (interleukin 10 receptor subunit beta)
- PRKCD (protein kinase C delta)
- PI4KA (phosphatidylinositol 4-kinase alpha)
- AEBP1 (AE binding protein 1)
- WDR5 (WD repeat domain 5)
- USP43 (ubiquitin specific peptidase 43)
- PJA1 (praja ring finger ubiquitin ligase 1)
- KIF24 (kinesin family member 24)
- RBM8A (RNA binding motif protein 8A)
- POLR2H (RNA polymerase II, I and III subunit H)
- PRICKLE1 (prickle planar cell polarity protein 1)
- PNMA3 (PNMA family member 3)
- METAP1D (methionyl aminopeptidase type 1D, mitochondrial)
- NAA50 (N-alpha-acetyltransferase 50, NatE catalytic subunit)
- CYREN (cell cycle regulator of NHEJ)
- ARFRP1 (ARF related protein 1)
- ADSL (adenylosuccinate lyase)
- STRN (striatin)
- SLC2A3 (solute carrier family 2 member 3)
- SEMA3D (semaphorin 3D)
- CLSTN1 (calsyntenin 1)
- AFP (alpha fetoprotein)
- LEFTY1 (left-right determination factor 1)
- ERRFI1 (ERBB receptor feedback inhibitor 1)
- LAMB1 (laminin subunit beta 1)
- SMARCA2 (SWI/SNF related BAF chromatin remodeling complex subunit ATPase 2)
- MED29 (mediator complex subunit 29)
- DDIAS (DNA damage induced apoptosis suppressor)
- DOK5 (docking protein 5)
- ZNF564 (zinc finger protein 564)
- MEAK7 (MTOR associated protein MEAK7)
